Gene list: Ethinylestradiol-190 uM in DMSO-Rat-Primary rat hepatocytes-1d
Species: Rattus norvegicus
Database: Enrichr library DrugMatrix
Set type: genes differentially expressed in rat or human cells and tissues after a compound
Resource: https://ntp.niehs.nih.gov/drugmatrix/

Up-regulated or higher (273):
Aatf, Abcf1, Abcf2, Abhd2, Abraxas2, Acsl4, Acy1, Adora3, Adprs, Akr1a1, Alb, Alkbh3, Anapc11, Anxa5, Ap1ar, Arf4, Arfrp1, Arih1, Arl8b, Armcx3, Asns, Atf3, Atg101, Atp6ap2, Atp6v0b,
Atp6v1a, Atp6v1c1, Atp6v1f, Atp6v1h, Bag1, Banf1, Birc2, Brd2, Bri3, Btg2, C18h18orf32, C1qbp, Canx, Casp4, Ccdc86, Ccng1, Cd44, Cd63, Cdkn1a, Cdv3l1, Chac1, Chchd3, Chchd4, Chkb, Chmp5,
Chordc1, Ciao2b, Cisd1, Cnppd1, Commd6, Commd8, Comtd1, Copa, Cope, Cops4, Creld2, Cstb, Ctsl, Cuta, Cycs, Ddx27, Degs1, Dennd5a, Dgat2, Dnajb9, Dnajc3, Dnase2b, Dnlz, Dohh, Dot1l,
Eef1b2, Eif2s1, Eif2s2, Eif3a, Eif3g, Eif4ebp1, Eif5, Erlin1, Esam, Etf1, Fam98a, Fbl, Fbxo7, Fcf1, Fen1, Fkbp11, Fkbp1a, Fmo5, Gabarap, Gadd45a, Gar1, Gars1, Gdi2, Gem, Glmp,
Glod5, Golga4, Gpbp1, Gpnmb, Grn, Gspt1, Gstp1, Gtpbp2, Hadhb, Hbp1, Hbs1l, Herpud1, Hmga2, Hspa5, Hspa8, Hspb8, Hspe1, Ifrd1, Ifrd2, Isg20l1, Kcna2, Klf4, Klf6, Lamp1, Lamtor1,
Lamtor3, Lars1, Lgals3, Litaf, Lmbrd1, LOC100912041, LOC103690178, Lrrfip2, Maml3, Manf, Map2k1, Mapk6, Mgmt, Mrfap1, Mrpl15, Mrpl28, Mrpl9, Mrps18b, Mrps23, Mrto4, Mthfd2, Mtor, Ngdn, Nlgn2, Nme6,
Nop58, Npm1, Nsa2, Nsun2, Ntmt1, Nupr1, Odc1, Osbp, Oser1, Osgin1, P4hb, Pacc1, Pck2, Pdcd2, Pdia3, Pdia4, Pdk4, Pdrg1, Pelo, Pgap6, Phb2, Pip4p1, Plekhb2, Plk2, Plpp5,
Pmm2, Pnpla2, Pole4, Polr2i, Popdc2, Ppa1, Ppp1r15a, Prps1, Psat1, Psmb7, Psmd4, Psme3, Psph, Puf60, Rab5if, Rab6a, Ran, RGD1561181, RGD1563521, Rnasek, Rnf10, Rnh1, Rnps1, Rpl10a, Rpl12,
Rpl23, Rpl6, Rps10, Rps11, Rps3a, Rps6, Rpsa, Rrp7a, Rsad2, Rufy1, Rwdd4, Samm50, Sars1, Sdcbp, Sdf2l1, Sec11a, Sec11c, Sec22b, Sec23b, Secisbp2l, Serp1, Slc35f5, Slc38a2, Slc3a2, Smim14,
Sptlc1, Srm, Srxn1, Ssr1, Ssr2, Stk10, Stmn1, Tacr1, Tcp1, Tecpr1, Timm10, Timm13, Tln2, Tmed10, Tmed2, Tmem147, Tmem248, Tmem256, Tmem41a, Tnfrsf12a, Tollip, Trim27, Trir, Trnt1, Ttc1,
Txn1, Txndc12, Uap1l1, Ube2b, Ube2f, Ube2j1, Ubl4a, Ubqln1, Use1, Uso1, Vdac2, Vdac3, Vps11, Wars1, Wbp2, Wdr12, Yae1, Yars1, Ybx3, Zc3h15-ps3, Zfp330, Zfp598, Zwint

Down-regulated or lower (327):
A2m, Abcb11, Abcb6, Acaa2, Acadl, Acta1, Acta2, Adi1, Adm, Adtrp, Auh, Agrn, Agt, Ak3, Akr1c14, Akr7a3, Akt1, Alad, Aldh3a2, Ang, Anp32a, Apcs, Apoa1, Apoa2, Apoc1,
Apoe, Arhgap8, Arl6ip5, Armc10, Asgr1, Atp5f1a, Atp5mc2, Atp5mc3, Atp5mf, Atp5pb, Atp5po, Avpr1a, Azgp1, Bcap31, Bnip3l, Bsg, Btbd2, C13h1orf115, C2, C3, C4bpa, C4bpb, C9, Ca3, Calm2,
Calm3, Cav1, Cavin3, Ccn2, Cd1d1, Cd276, Cd302, Cdc42, Cdc50a, Cdh1, Cdh17, Cdo1, Ces1c, Cfi, Cfl1, Cidea, Cideb, Cldn3, Cnp, Col18a1, Comt, Cp, Cpb2, Cr1l, Csrp1,
Ctnnal1, Ctsc, Cxcl1, Cxcl11, Cxcl16, Cxcl9, Cxxc5, Cyb5a, Cyp1a2, Cyp2c22, Cyp2c6, Depp1, Dhrs1, Dio3, Dnpep, Dpp4, Dram2, Dsp, Dstn, Dusp3, Dynll1, Ebpl, Eci3, Egln1, Ei24,
Enpp3, Epcam, Ephx1, Ethe1, F10, F5, Fabp7, Fads1, Fam162a, Fcgrt, Fetub, Flna, Fth1, Furin, G3bp2, Gamt, Gbe1, Gc, Gclc, Gclm, Glul, Glyatl2, Gnb1, Gpx2, Gsta2,
Gstm1, Gsta3, Gstt3, Gusb, Gypc, Hadh, Hao2, Havcr1, Hmgn1, Hmgn3, Hnrnpa1, Hnrnpk, Hnrnpm, Hp, Hprt1, Hrg, Hsbp1, Hsd17b6, HSD3B, Ilk, Irf7, Itih3, Itih4, Itm2c, Khk, Pnp,
Lcat, Lcn2, Ldha, Ldhal1, Lhpp, LOC100910973, LOC120101643, LOC685548, Lsr, Lurap1l, Lyplal1, Mal2, Maob, Marcksl1, Mfge8, Mgat1, Mgst1, Mif, Mpc1, Mpnd, Msmo1, Msrb1, Mtarc2, Mxd4, Myadm,
Myh9, Nap1l4, Naxe, Ndufa3, Ndufb11, Nedd4, Nedd8, Nfe2l2, Ninj1, Nipsnap1, Nipsnap3a, Nme3, Nr0b2, Nrep, Nsdhl, Nudt21, Orm1, Ostf1, Pah, Palm2akap2, Pawr, Pdlim1, Pdlim5, Perp, Pgam1,
Pgk1, Pgrmc1, Phlda3, Pigr, Pkdcc, Pkp2, Plaat3, Plbd2, Plcg1, Plg, Pnrc1, Pon1, Pon2, Ppfibp1, Prdx1, Prdx2, Prdx4, Proc, Psmb10, Psmb9, Psme1, Psme2, Ptgr1, Pttg1ip, Pyroxd2,
Rab17, Rack1, Rarres2, Rbbp7, Rbp1, Reep6, Reln, RGD1564906, Rhoc, Rnase4, Rnf128, Rnls, Rpl10, Rpl39, Rps19, Rps20, Rras, S100a16, Sc5d, Sdhd, Selenbp1, Selenof, Selenop, Selenow, Serpina10,
Serpina3c, Serpina3m, Serpina3n, Serpinb9, Serping1, Sert1, Sft2d2, Sh3bgr, Shfl, Slc16a3, Slc22a1, Slc22a18, Slc25a3, Slc39a4, Slc40a1, Slc4a4, Snrpel1, Sod1, Sod2, Sorbs1, Sorbs2, Sox4, Spp2, Sptbn1, Sqor,
Srd5a1, St3gal6, Stap2, Stard10, Sub1, Sult1a1, Swi5, Tagln, Tagln2, Tars1, Tes, Tgm2, Tm4sf4, Tmed9, Tmem128, Tmem176a, Tmem205, Tmem223, Tmem43, Tmem97, Tpm4, Tpt1, Trak2, Tram1, Trap1,
Tsen34, Tspan3, Tst, Ttyh3, Tuba1b, Tubb4b, Tubb5, Ube2l6, Ubl3, Ugdh, Ugp2, UGT1A6, Ugt2b15, Upb1, Uqcrc2, Uqcrh, Urah, Urod, Usp5, Vmp1, Vps9d1, Vtn, Wdr1, Wfdc2, Ywhah,
Zfp36l1
